CPC015 A549 24H-amsacrine-10.0
Homo sapiens, Enrichr library LINCS L1000 Chem Pert

Set type: genes differentially expressed after treatment with a drug or compound
Resource: https://clue.io/

Up-regulated or higher (86):
ABCA5, ABCA6, ACTL7A, AHNAK, AK2, AKR1C2, ALOX5AP, AP2B1, APOE, ARHGAP19, ARHGEF3, ASB4, ATP2B1, ATP6V0E1, ATXN2L, BCL2L13, BHLHE40, BMP7, CAV1, CAV2, CCHCR1, CD163, CDC40, CEP164, CLN5,
CNOT1, CNPPD1, CTRB2, CYP1A2, DCAF11, DDB2, DDIT4, DDX31, DGCR6L, DNMT3L, EPRS1, ERAP1, ETV2, FBXO24, FRMPD1, GDF10, GNA15, GNL3L, HADHA, HEBP1, HEXB, HLF, HLTF, HTR5A, IFT122,
INF2, ING1, ITPR2, ITPR3, KCNMA1, KRT16, LMO4, LOC145678, LSM14A, MAB21L1, MAGI1, MAP3K7, MLN, MLNR, MT1G, NSUN5, NUSAP1, OAT, PDGFRL, PID1, PPP1R17, PTPRO, RTN3, SLC7A6, STAT3,
STK10, TATDN2, TGFBR2, TMEM59L, TNFRSF25, ZNF329, ZSCAN32, ZSCAN5A, ZSWIM1, ZXDB, ZXDC

Down-regulated or lower (171):
CD86, POU2F1, ASCL1, CPA2, COL11A1, STAT5B, BTN3A1, ZNF79, CES3, CD59, CNTLN, H2AZ2, DAAM2, CD7, CD8B, SPDEF, AP3S2, APAF1, EMX1, GTPBP4, DUT, GUCA2B, KHDRBS3, ZP2, ADCY1,
CBS, NALF2, H2AC8, ASCC3, CAPN1, GPR25, CENPQ, CHRNG, AASDHPPT, MAPKBP1, C2CD2, ZZEF1, ZC2HC1C, MACF1, RAB27A, CENPE, AP4S1, GUCY1A2, DBN1, EPB41L1, DEGS1, COA1, PSME2, BLCAP, ADGRE3,
ASPH, CILP, ANKRD2, ELMO1, MAP1LC3B, ATP5PB, ZNRF4, ZNF93, TIMM17B, CASKIN2, CAPN10, KAT7, CALR, ASTN1, CHD7, CEP135, AIMP2, CD47, POLR1HASP, CLTCL1, CDKL5, CACNB1, DAXX, CEND1, AKT1,
ATP6V1D, LSR, FGFR1, FERMT2, ZNF839, EHMT1, DIDO1, CHRNA4, COX7C, ACOT13, FGF18, NGRN, CLOCK, ESRRA, AMIGO2, BTD, CRYBB1, ANXA2, AVEN, KIFBP, TOR1A, GK, ZNF84, AMH, TFDP1,
GABRG2, CENPA, ANKRD36BP2, CYP2D6, CHD8, GRID2, CPNE6, ARMC8, ATP5MJ, CLDN9, HROB, AGXT, GTF2A1, TOP2A, RBM6, ALAD, ADRB2, PIGB, ADAMTS9, BAD, RPN1, EIF4EBP1, TP53BP2, GNB3, CD84,
CRB1, ADAM5, CCL5, CSNK1G1, CAPRIN1, ZZZ3, ARHGEF10, PPP1R14B, KNOP1, DNPH1, FGFR2, ACTR5, ASB1, STEAP1B, FUBP1, LAGE3, TMCO1, ASB9, ADCK2, RRP8, SNCA, GPATCH3, NOS2, IARS2, PAFAH1B3,
OXCT1, CCR10, ACTB, CEACAM21, EPS8L2, DENR, ARHGDIB, CNIH1, MAPKAPK5, SKIC2, FGFR3, GRK3, AAK1, EED, CAND1, EXOG, GFI1B, IFT81, ZRSR2, BAIAP3, FOLH1
